BRD-A26032986_CGS 9343B_HA1E_6.0_h_10.0_um
Homo sapiens, Harmonizome dataset LINCS L1000 CMAP Signatures of Differentially Expressed Genes for Small Molecules

Set type: small molecule perturbation
Association: gene-small molecule associations by differential expression of gene following small molecule perturbation
Measurement: gene expression by L1000 assay

Increased expression (112):
1060P11.3, ADAT1, ADIRF, ARL4C, BCL7B, BLNK, BMP4, CAMK2N1, CASP7, CDKN1A, CEBPD, CEMIP, CES2, CFD, CLDN3, COL15A1, CRABP2, CRKL, CST6, CTSH, DEFA5, DES, DKK3, EMX2, ENTPD1,
EPCAM, EPHA3, F13A1, FEZ1, FGFR2, FGFR3, FILIP1L, FKBP4, GABBR2, GALNT12, GDF15, GPNMB, GPR37, GRB7, GSDMB, HES1, HK2, HOMER3, HPCAL1, IGFBP5, IGHD, IGKC, IGKV1-5, IGKV4-1, IGL,
INSIG1, IPO13, JAG1, JCHAIN, KLF4, LDB3, LPAR6, LSR, LYZ, MACROH2A1, MAN1C1, MANSC1, MAP7, MAPKAPK5, MDK, MEF2C, MMP2, MSLN, MSMB, NCAPD2, NCF2, NELL2, NFATC3, NRN1, PHLDA1,
PLVAP, PPFIBP1, PRSS8, PRUNE2, PSD3, PSPH, PTPRO, RAB25, RGCC, RNASE1, RNASE6, RPL37A, RPS4Y1, S100P, SAT1, SDC1, SHB, SLC16A1, SLC6A8, SLC7A5, SLCO3A1, SPINK4, SPOCK1, SPRY1, TCF4,
TFAP2A, TMEM158, TPSAB1, TPSB2, TRIB3, TRIM2, VCAN, VEGFA, VSNL1, WFDC1, ZDHHC11, ZNF750

Decreased expression (65):
MBNL2, RPS6KA3, CDCA4, TGFBR2, CA12, LAMP5, HK1, FNDC3B, TUSC3, PLAC8, DLC1, ARPP19, NR1D2, SLC39A6, TOP2B, MPZL1, PLOD2, PDLIM5, SF3B1, REEP5, PITRM1, OXTR, GLIPR1, SFRP4, DIMT1,
SFN, RBM5, ALDOA, SLC26A2, DKK1, DICER1, NPR3, TRAK2, PJA2, MATN2, TNPO1, ACAT2, CDH2, BST2, DEFB1, SGCB, TLE1, MEF2A, LYPLA1, CSNK1G3, CHL1, PDCD4, LTBP3, ATP1B1, ALCAM,
PLAAT3, RUFY3, ME2, PIK3R1, TSPAN3, TES, ENO1, CD59, OAT, LPL, NFKBIA, RCN2, CYP1B1, NKTR, TXNDC9
